Liver RNA M38 Module (Plum1) PMID26900923
Mus musculus, Enrichr library HDSigDB Mouse 2021

Study: PMID:26900923
Set type: gene signatures collected for Huntington's disease research
Resource: https://www.hdinhd.org/

Genes (517):
Hps1 Lgalsl2 Clmp Ubxn1 Pabpn1 Ablim1 Tspyl4 Carhsp1 Vps72 Fnbp1l Entpd8 Clock Tspan33 Ndrg1 Thra Galnt2 Snrpa Tmem80 Pitx3 Tec Ensa Lrp5 Srgap3 Med24 Adprh
Arap1 Gas7 Ranbp10 Irak2 Pnrc2 Pnkp Hfe Pkd2l2 Acox2 Cdh1 Appl1 Tspan9 Ssbp3 Snx1 Scly Thtpa Rnd1 Ap5s1 Gorab Mims2 Alkbh7 Lonp2 Wdr81 Ap2a2 Ormdl3
Spon2 Pde9a Epm2aip1 Acad8 Vps37d Repin1 Rab32 Glo1 Atp2b2 Klhl8 Snx33 Apex1 Dtx1 Atg101 Gmeb1 Btg1 Mpzl1 Sack1h Tjp2 Atf5 Llgl2 Fam20a Hectd2 Tmprss6 Tmie
Norad Lrfn4 Srl Krt18 Sigmar1 Ccdc12 Cdpf1 Ints7 Nr6a1 Nedd4l Slc16a1 Sdc1 Crot Spatc1l Mad2l2 Agk Rfxank Atxn1 Tceal1 Maea Amdhd1 Sorbs2 Bcar3 Abtb2 Grk5
Trim2 Hdac6 Blcap Klhdc8a Tcp11l2 Hsd17b2 Tnfaip8l1 Dynll2 Pml Fam50b Pik3c2g Pex5 Slc25a48 Tex12 Gstm4 Adra1b Khnyn Pxn Col18a1 Rbpms Lasp1 Commd7 Camkk2 Zfhx4 Shfl
Camk2d Mal2 Acbd4 Col5a3 Cks2 Agxt Sppl3 Anapc7 Dhrs9 Stx1b Btd Trim13 Evi5 Eefsec Tmem140 Dnmt3b Arhgef19 Tmem144 Mdp1 Zmynd8 Pdss2 Atxn2 Insc Cldn1 Ddah1
Nt5e P2ry4 Top3b Kynu Dusp10 Alg9 Dhx40 Zbtb7c Phc2 Als2cl Adipor2 Tubb2a B3gat3 Aagab Hdac5 Cda Loxl4 Nit2 Leprotl1 Kif3a Cimap1b Capn2 Smarcd1 Zcwpw1 Sowahb
Stard13 Oxa1l Sdr39u1 Faf2 Pnp Sumo3 Slc25a42 Rnf144a Anp32a Esrp2 Tcta Sgk2 Mettl27 Cbs Npas2 Ints12 Ctc1 Slc1a4 Tfpi2 Ddc Mical2 Ehd1 Pid1 Pter Sh3pxd2a
Kank1 Fbxo25 Dact2 Nicn1 Syt12 Senp6 Mab21l2 Cbln3 Rab17 Gtf2ird1 Glipr2 Rab13 Phldb3 Amt Ppfibp2 Gbp11 Vtcn1 Septin9 Gpsm2 Klhdc7b Hnf1b Ptpdc1 Tbl3 Kdm4a Tm6sf2
Nrbp1 Psmd3 Coq8a Mob3b Cxadr Gngt1 Pnkd Zgrf1 Arl4a Chka Rapgefl1 Btc Ppil1 Psen2 Zbtb7b Mapkapk2 Rtn4rl1 Ethe1 Map4k4 Slc35d2 Kyat1 Slc30a10 Ap1m1 Dram2 Cc2d1a
Pm20d2 Slc39a8 Exoc3l4 Nnat Cald1 Hacl1 Ypel2 Fgfr4 Ift81 Adck5 Cd164 Lnx2 Hnrnpu Asap2 Slc19a2 Pnrc1 Pdcd4 Dmtf1 Traf3ip2 Rai14 Ripply1 Dnajb12 Ceacam2 Gjb1 Irf6
Spata22 Arhgap26 Spsb3 Hal Pdk4 Snx24 Meox1 Dapk1 Cdkal1 Hdac8 Unkl Pkp2 Inca1 Gimd1 Ube2u Hsd3b7 Gaa Dph1 Chic1 Pcnx4 Arhgef10l Smagp Atp8b4 Rufy1 Armcx5
Mir17hg Gramd4 Rad54b Tmem139 Reep4 Lamtor1 Ppp2r1b Spsb2 Phospho1 Osgin1 Bcl7c Ddx17 Ncald Dtx4 Bnip5 Avpr1a Dhx32 Cgn Wdr89 Igsf11 Galt Mdfic Srms Efna3 Suox
Arsg Myef2l Shank2 Paqr9 Insig2 Pomt1 Ptpn9 Tomt Depp1 Mreg Rhpn2 Magix Tmem35b Csl Kbtbd12 Sphk2 Abca4 Zfp36l1 Mta3 Mageh1 Caprin1 Nectin1 Ints9 Bok Gmeb2
Tyw5 Prkaca Mthfr Lgals9 Pclo Cyb5b Gpr84 Slc30a6 Tmem218 Sqstm1 Leo1 G6pc2 Sec14l2 Pla2g12b Mapre3 Tspan14 Cdin1 Chmp6 Lrfn3 Gramd1c Ccng2 Ppm1f Gfod2 Npnt Kdm5b
Itpk1 Spata6l Dbnl Zfyve1 Psmd11 Rab11fip4 Tmem71 Fam110a Wrnip1 Slco2a1 Ankrd39 Echdc3 Orai3 Adprs Clpx Acin1 Agpat2 Cwf19l1 Rhou S100a16 Prorp Cradd Mocos Ormdl2 Tmem150a
Lrrc8d Tnk2 Rfx4 Tbc1d22b Arl2bp Fyb2 Zfp62 Stat5b Ppp1r3c Ocln Fam222a Rab36 Gnpda1 N4bp3 Tex2 Xk Ctdsp2 Dpp9 Fbxo6 Htatip2 Taf15 Tgif1 Tardbp Tymp Ppp1ca
Crip2 Pou2f1 Nfil3 Foxp1 Pi4k2a Tgm2 Rab29 Fbxo44 Dusp23 Fam89a Scmh1 Grb14 Tjp3 Klhl22 Ing4 Syt3 Bbc3 Sgsm2 Zc3hc1 Steap3 Pttg1ip Relch Pcdh1 Selenoi Erbb3
Paxx Mcm7 Mindy1 Kpnb1 Abcb11 Cited2 Cldn2 Mrap Sema4a Top1mt Pithd1 Gldc C1rl Actc1 Mrnip Slc67a2 Ergic1 S100a10 Ash2l Mgat1 Leap2 Bri3bp Leng8 Ninj1 Tmbim1
Pld1 Tbce Micu1 Elp4 Itga3 Ppm1k Slc66a1 Adh4 Cwc27 Plpp6 Grb7 Fpgs Syne1 Arhgap24 Net1 Zbtb43 Pja1 Etfdh Mest Tug1 Efna1 Slc22a15 Dhrs3 Trmt9b Sars2
Gckr Armc9 Scap Dcaf11 Larp7-ps Elovl3 Rhod Fermt2 Vps18 Mab21l4 Pelp1 Eps8l2 Med28 Larp1 Rap2c Septin11 Kifc3
